Organism: Homo sapiens
Source: Enrichr library LINCS L1000 Chem Pert
Set type: genes differentially expressed after treatment with a drug or compound
Resource: https://clue.io/

Up-regulated or higher (31):
- CD37 (CD37 molecule)
- CDKN1A (cyclin dependent kinase inhibitor 1A)
- COL3A1 (collagen type III alpha 1 chain)
- COL4A5 (collagen type IV alpha 5 chain)
- CXCL14 (C-X-C motif chemokine ligand 14)
- DKK1 (dickkopf Wnt signaling pathway inhibitor 1)
- FABP5 (fatty acid binding protein 5)
- FADS1 (fatty acid desaturase 1)
- GNLY (granulysin)
- ITGB4 (integrin subunit beta 4)
- KRT14 (keratin 14)
- KRT17 (keratin 17)
- LIMCH1 (LIM and calponin homology domains 1)
- MYLK (myosin light chain kinase)
- NUTF2 (nuclear transport factor 2)
- PLBD1 (phospholipase B domain containing 1)
- PLEKHB1 (pleckstrin homology domain containing B1)
- POSTN (periostin)
- PPFIBP2 (PPFIB scaffold protein 2)
- R3HDM4 (R3H domain containing 4)
- RGS4 (regulator of G protein signaling 4)
- SERPINA1 (serpin family A member 1)
- SLC16A1 (solute carrier family 16 member 1)
- SOAT1 (sterol O-acyltransferase 1)
- SRGN (serglycin)
- SYNM (synemin)
- TAGLN2 (transgelin 2)
- TNFSF10 (TNF superfamily member 10)
- TP63 (tumor protein p63)
- TYMP (thymidine phosphorylase)
- VDAC1 (voltage dependent anion channel 1)

Down-regulated or lower (36):
ALDH3A2, APOD, ASS1, CADM1, CD55, CERS6, CFD, CLDN3, CLIC4, DDX3Y, DIAPH2, DPYSL3, DUSP5, EIF1AY, ENPP1, GPX3, HIRA, IGFBP2, KRT19, LCN2, MAN1A1, NRCAM, NUSAP1, OPN3, PAN2,
PEG10, RPS4Y1, SCG5, SERPINF1, SORL1, SPON1, TENT5A, TSPAN13, UGP2, WNT5A, WT1

Set: LJP008 HA1E 24H-decitabine-0.37
